# HARS1

Organism: Homo sapiens
Source: Harmonizome dataset CM4AI KOLF21J CRISPRi Gene Perturbation Atlas
Set type: gene perturbation
Association: gene-gene perturbation associations by differential expression of gene A following perturbation of gene B
Measurement: gene expression by RNA-seq

histidyl-tRNA synthetase 1 (NCBI Entrez Gene Database, 3035)

Increased expression (459):
MED16, ANKRD49, NOL4, GMNC, FAM13C, PTPRO, MGAT2, RERG, GAS2, CDC25B, SH3BGR, HAUS7, MXD3, RAB37, AP1G2, BTN1A1, AARS2, TMEM170B, ZNF205, HINT2, TKFC, P2RY12, REPIN1, MPI, DACH1,
PAN2, THAP3, PRMT8, F11, CNPY4, ZNF57, ZNF777, TFEC, MYL12B, TSSK6, STMN2, PAQR6, PAPPA, TIPARP, BMI1, ENPP4, NAIF1, KAT2A, SRPX, DENND3, MAPRE3, BANK1, SEMA3F, GHRHR, PTPRR,
PYCR3, GPC5, SIRPA, ZYG11A, MYRFL, PCNX3, TUSC1, SCRIB, THEMIS2, WHRN, B4GAT1, PNMA1, GSDMD, FBLN2, CARMIL2, TMC5, SPDYE21, SENP8, NADSYN1, LRFN3, TAF5L, UNC5C, WFS1, ATP1B3, PLCB2,
GATM, MAFF, MEPCE, APLP1, NPIPB5, SIRT4, ZNF660, PON3, C8orf48, UPK3B, GABRA2, TNFSF12, ORAI3, NAA80, CDH7, ELF3, STAG3, GJA9, LZTFL1, CYB561D1, PCDHA6, CAPN10, EFHB, RBMS2, SNRPB,
ZNF597, RET, TMEM63C, SYNPO2L, RNF152, DNAJC4, SEC23B, CRYL1, TCP11L2, KIRREL3, SMAP2, GIP, CYP2A13, TOR4A, KCNJ2, MTTP, LRRC56, INPPL1, LRRTM3, GJB5, TMEM171, EGFL8, CCDC62, MOCS3, MN1,
VWA5B1, THAP10, CACNA1F, SLC30A3, XKR9, SYDE1, MVK, SPOCK2, KDELR3, FGF21, SULT1A3, MUC1, TXNDC9, SLC25A43, DHX58, CHRNE, AKAP14, DPYD, DPEP1, FMO5, CLDN15, RNF144B, FKBPL, PANK4, BGN,
ELFN2, MELTF, H2AX, CCDC9B, PRRC2C, CNNM1, CADM3, SH2D2A, STX11, DPP4, CDK3, HEY1, ZNF223, MYH2, MYH3, VGLL3, RADX, FYB1, NIBAN3, ZNF723, H2AC4, H2AC12, RAMACL, RTL10, LOC124903233,
LOC122526780, LINC02560, TNS1-AS1, PHETA2, MATCAP1, CLBA1, EEF1AKMT1, FAAP24, SLC66A2, SKIC2, BMAL1, TBXT, SLC66A1, CFAP210, GARIN5A, DORIP1, C9orf43, WDR31, ATP12A, HCN4, S1PR5, HAPLN1, KCNAB1, RNF212B, CBFB,
C1QL1, C1QTNF6, FAM178B, CUL9, CKM, IRF6, ZBTB16, PYDC1, ACMSD, SLC25A18, TNFRSF18, TNFRSF1B, NPHP4, LYSMD1, PRR15, OSCP1, ZIK1, VSIG1, CYB5D1, ZNF440, XKRX, RDH5, ZNF600, VASP, DNAJC30,
SLC1A2, ABO, TAF15, PILRA, SPDYA, PGA5, MPPED1, HIVEP3, STARD8, MGLL, SLC35A5, MYO18B, DUSP18, SLC2A4, NXT2, ZNF624, GPR12, HDAC1, CTNNA1, PRDM4, AP4B1, CT55, CNPY2, ZSCAN1, EFHC2,
ALPK1, ULK3, DAPK2, PRKD2, KLF9, ZNF548, FAM163B, DNAJC14, MYPOP, KRT222, KIF6, PABPC4L, RSPH10B2, RPA1, PCDHGB7, FICD, ZWINT, CFD, IL1RAP, ABHD4, SLC24A5, TULP1, NRBP2, C19orf84, ROM1,
FUT4, IFIH1, SULT2B1, ACBD4, KLHL27, EVC2, ZHX1, MPZL3, CPZ, PKLR, NGFR, PLA2G4A, CEACAM19, APCDD1L, HLA-DQB1, INSL3, ZNF384, GPHRB, WDR13, C3orf62, LHX8, SLC22A31, FBN1, SCN1B, IBSP,
EAF2, TMEM253, LRRC26, ADRA2C, FKBP10, PCSK4, FAM151B, SPIN2B, GPRC6A, GPR149, ACTN3, GPR157, RPRML, TMEM31, SVOPL, MUC12, TMEM139, ENTPD2, GABRR1, TRIM58, PROSER2, CKS2, HTR1A, NIPAL2, FBP1,
SEC14L4, NANOGP8, ZC3H12B, PLCL1, ALDH5A1, PMAIP1, MUC4, PTH2R, TTC16, LRRK1, P2RX4, NFATC1, TMEM62, USP30, SPINK13, TPH2, FAM120AOS, GPR153, MOGAT1, DCLRE1B, STEAP3, DNAH3, SLC28A2, RHOB, MAFB,
SLFN5, HELZ2, ZNF559, SP4, MADCAM1, WFDC13, ZSCAN23, MAFA, CUBN, CIC, CR2, IL6ST, HLA-DRB5, PHYHIPL, NUDT17, LRRIQ4, RHD, TMEM125, CR1, RASSF5, ATP2A1, BEGAIN, EHBP1L1, KISS1R, PGBD4,
LGALS3, PTGS1, RASSF1, CTDSP1, GALNT9, ZNF396, GEMIN4, UBE2C, GABRG1, CTDP1, CD302, HTR4, GPNMB, SUSD4, MSL3, DGAT2, PDGFB, PORCN, DTX3L, COMTD1, PKM, VWC2, CLPSL2, MLKL, ALDH16A1,
RALY, CREB3, ZNF641, ICA1L, GPR179, ZNF165, ZFYVE19, SLC19A3, SPDYE2B, F7, PLSCR4, GREM1, PADI3, CA3, PPP1R36, CA9, ADAM28, TSC22D4, RGPD5, HACL2, PHC2, TUBB2B, HIKESHI, SMU1, AFG2A,
JPT1, PHF13, SLC35F1, CHD4, SOCS1, FBXO33, SLC44A5, HSP90AA1, ETFA, TNIP2, CENPW, RNF157, DBF4, TMEM106C, ZBED3, SRA1, UMAD1, IP6K1, NELFE, RNF2, ATL2, SNF8, NME7, KIF18B, PDRG1,
ZCRB1, PNRC1, CNBP, HNRNPA2B1, SSBP1, UNC119, CIDEB, SEC23A, NSA2

Decreased expression (223):
HIPK3, NHLRC2, PAK3, SDHA, LAMTOR3, PREPL, NDRG3, ZBTB7A, DOP1A, DNER, CEP95, BICD2, CD74, ZNF75D, PXK, LANCL1, TMEM185A, PID1, GK5, SRPRB, ZMYND11, GGCT, ERVMER34-1, STARD13, EML6,
RRAGB, FABP3, GPLD1, SH3RF3, LANCL2, ROGDI, TXNDC11, CCNE2, GTPBP2, ARID5B, EPHB1, LMLN, SLC22A3, MMP25, SLC6A9, DCBLD2, RCBTB2, PTK2B, MVB12B, FASTKD5, AKNA, DPP3, ZNF224, SGF29, FHIP1A,
H2BC14, H3C11, SLC35A1, BCKDHA, YTHDF3, RFK, DUS3L, FBXL6, BMF, LINGO3, MBD3, SLC25A10, KIN, PIK3CD, POLD1, MTNAP1, FAM227B, PIANP, CTSH, CNKSR3, WDR48, ZNF629, CPEB3, RELB, HMOX1,
SERP2, PLLP, XAB2, MTUS2, HPSE2, PAQR4, TSKU, SERPINB1, LNPEP, VSIG10L, ATL1, ERCC6, TPBG, MRPS27, ODF2L, SIPA1, NKAPD1, CACNA2D3, ATP1A2, ERAL1, UGP2, CHCHD4, CBX3, ATP9A, HDHD3,
PTPRK, CASP7, UBQLN2, STK40, RAD23A, NCALD, DCAF4, RALYL, DEDD, MEN1, TPRN, AP5M1, SRSF11, IGFLR1, OBI1, ELOB, MARF1, PWWP3A, YJU2B, ZW10, MAP1B, DMRTA1, CCDC43, KIT, TVP23C,
TVP23B, MTMR7, EARS2, COL6A2, SLCO1A2, ZNF334, PACSIN2, LIAT1, PRKAA1, FBXW7, TRAF6, GLRA2, ARHGAP29, NEB, PDCD11, C8orf76, MANF, TAX1BP3, GNG11, BOLA1, SLC2A14, DLG4, BIRC5, IPPK, FRMPD4,
BIN3, NCAM1, SLC9C1, CCDC167, PIGS, NAT14, CHCHD6, CAMK2D, FYCO1, RNASET2, PARP2, SHISA9, BMP7, MMGT1, PHF1, PLXNA2, RBMS3, SNX16, CARMIL1, RASGRF2, ADA2, RASL12, POFUT4, ZNF341, GPR176,
SATB2, PSTPIP2, RASSF7, C8orf82, ARAP1, CA10, CNTNAP3, ZNF740, ARMC6, SENP3, GUCY2C, STK17B, RDH14, NECAB1, TADA1, TRPV1, TIRAP, TRIM45, LRRC69, ARNT2, CNPPD1, ZNF813, GPATCH3, TNK2, LRRC40,
GAB2, XYLB, TRIP4, CADM2, ETV1, EIF4EBP2, TRABD, PPIL3, BBS4, UBP1, CANX, PDHB, CDCA4, ANGEL2, SARNP, GEMIN2, IFT52, RRP1B, MRPS18C, ANK2, LDLRAD3, SEC61B, LRCH3
